Gene set: Clofarabine_Hs 766T
Species: Homo sapiens
Database: Harmonizome dataset Tahoe Therapeutics Tahoe 100M Perturbation Atlas
Description: Clofarabine perturbation in Hs 766T cell line (Tahoe Therapeutics)
Set type: drug perturbation
Association: gene-drug perturbation associations by differential expression of gene following drug perturbation
Measurement: gene expression by RNA-seq

Increased expression (100):
FLNB, MEF2A, TRIO, NAMPT, MYH9, GPRC5A, MTSS1, PODXL, NDRG1, MSN, ANLN, APLP2, ITGA6, MYOF, BHLHE40, EZR, EFHD2, RICTOR, B2M, KCNK1, POTEF, HSD17B2, H1-0, PTMA, KDM6A,
NUCKS1, SLK, CLU, KRT17, MYO10, MAP4K4, PDK3, ITGA2, HNRNPA2B1, TPM3, BLCAP, ESYT2, ARRDC3, RTN4, PGK1, NPM1, PTPN1, MACF1, ASPH, FOSL1, BCL2L1, GOLGA4, PRRC2C, PTPRJ, SQLE,
TNIP1, ETS1, DHRS3, OGA, RIN2, KIAA1217, ENO1, HIVEP3, ADAM17, LDHA, IFIT2, RPS3, CUL4B, AFAP1, BNIP3L, LGR4, HERC3, EIF4G2, PPARG, ZNF292, PTK2, B4GALT5, CENPF, TPR, HSPA8,
GRB10, LUC7L3, YBX3, CEMIP, CD47, FAM13A, ARL6IP1, NAV2, KRT14, ITCH, SKIC3, DSTN, HSP90AB1, KMT2C, ITGB1, DLG1, LMNA, PDGFB, RPS21, AP2B1, YWHAB, EMP1, FHIP1A, ANKRD11, YWHAQ

Decreased expression (100):
CD55, PDLIM5, LMO7, INTS6, DPYD, PALLD, GNB1, CD44, HM13, MBNL1, GAPDH, HERC4, TPT1, AOPEP, OSMR, FN1, HSPA5, EXT1, RASAL2, CNTNAP3, ALCAM, SLC38A2, VCL, STC1, IGF2,
EGFR, PRSS23, ABI3BP, PDE4D, HMGA2, LAMA5, ZSWIM6, RPS24, ZCCHC7, RPS25, RABGAP1L, CDK13, SETX, HSPG2, CDK6, BRIP1, ABL2, PALM2AKAP2, FTH1, PHLDB2, FOXP1, SCD, JMJD1C, HLA-E, HSP90B1,
SULF1, RPLP1, RAB2A, DGKH, THBD, WNT2B, IARS1, ARIH1, SLCO1B3-SLCO1B7, GPR176, CDH11, RPL39, LOC112694756, NFATC2, DHFR, RCOR1, EGR1, RABGEF1, AGO2, EFNA5, HIVEP1, EIF4G3, S100A10, STAU1, FOXO1,
FBXO11, IQCJ-SCHIP1, TRAM1, GOLGB1, ANKHD1, ANO1, LYST, SEC31A, VTI1A, TIMP3, BPTF, CBFA2T2, N4BP2L2, SLC30A7, PEAK1, PPDPF, HIVEP2, KLF12, ANKIB1, MECOM, PHLDA1, PLS3, CDR2, HELZ2, CMIP
